Esmolol (hydrochloride)_hTERT-HPNE
Homo sapiens, Harmonizome dataset Tahoe Therapeutics Tahoe 100M Perturbation Atlas

Esmolol (hydrochloride) perturbation in hTERT-HPNE cell line (Tahoe Therapeutics)

Set type: drug perturbation
Association: gene-drug perturbation associations by differential expression of gene following drug perturbation
Measurement: gene expression by RNA-seq

Increased expression (100):
COL6A3, GAPDH, MYH9, CD44, UACA, RUNX1, MAP4K4, FAM13A, ARHGAP21, FNDC3B, SMAD3, ANKRD28, P4HB, PABPC1, PALM2AKAP2, PPFIBP1, ATP13A3, COL4A1, PDE4D, VEGFA, ADGRB3, SERPINE1, COL6A1, SGIP1, COL5A3,
MYO10, MSN, SASH1, SIPA1L3, FTH1, NAV1, NDRG1, PDE8A, P4HA1, SETD5, PLPP3, EGFR, PHLDA1, SLC6A6, LOX, WWTR1, NR3C1, LOC112694756, LAMC1, CDK17, VEGFC, SPRED2, REV3L, UBA6, RTN4,
SPRED1, SEPTIN9, EEF2, ITGA2, KPNA4, PTPN12, MICAL2, PDGFRB, PHC2, NOTCH2, EPAS1, COPA, ELL2, USP34, AXL, KMT2E, SEPTIN11, CDK19, NR4A3, SYAP1, TPM3, COL5A2, TLN1, RPL3, AKAP13,
NCOR2, SMOX, KLF7, WNT5A, PCBP2, RAPGEF2, NAMPT, DCAF6, COL4A2, ITGA5, ANKRD17, POLR2A, VMP1, ITGA11, PCM1, CALD1, SIPA1L1, NAA16, C1D, OSMR, APLP2, PRKAR1A, PSME4, MBD5, SLC4A7

Decreased expression (100):
INHBA, HSPA5, TPT1, MMP1, PRKG1, TMSB10, PAPPA, NALF1, CXCL8, CAVIN1, ABI3BP, GREM1, EMP1, ADAMTS6, TFPI2, HLA-B, HSP90B1, ACTG1, ASPH, COL3A1, RPL34, AHNAK, COL1A1, RPS24, CDH13,
ITGB1, KCNMA1, IER3, FBN1, NCKAP5, ADAMTS12, CALR, EFCAB13, TPM4, HSP90AA1, VCL, EIF1, PTGS2, RPL35A, TM4SF1, CCND1, SAMD3, FTL, PRRX1, SERPINE2, CANX, IGF2, CALM1, INTS6, TCEAL9,
TMEM158, RPS8, LIMS1, GNAS, NAP1L1, LAMB3, RPL37A, SEMA5A, BNIP3L, PRELID2, MMP14, COL1A2, ERO1A, RPL23, B2M, ITPR1, GLIS3, TMSB4X, PRSS23, PTMA, DIAPH2, DGKI, WNT2B, TTC23L, RPL38,
AEBP2, KPNB1, RPLP0, VCAN, RPLP1, CD63, HLA-E, CALM2, RPL26, VIM, RPS27A, RPL9, ALCAM, SPDYA, KDM3A, SLC25A36, ZSWIM6, RPL19, FRMPD4, MAGI2, PGK1, RACK1, IPO9, ARHGAP22, RPL31
